GSE230329 0 V 3 DEXTRAN MOUSE
Mus musculus, Enrichr library RummaGEO DrugPerturbations 2025

Study: GSE230329
Set type: genes differentially expressed after treatment with a drug or compound
Resource: https://rummageo.com/

Up-regulated or higher (960):
Slc30a4, Trnt1, Ptbp2, Prpf38b, Tjp1, Tpp2, Qser1, Noc3l, Strap, Brd10, Ktn1, Usp15, Mrpl50, Dnajc13, Crebzf, Prom1, Farsb, Tc2n, Hnrnpab, Polr1f, Zfp445, Lats1, Ubr5, Tmem245, Ptges3,
Fkbp3, Samd12, Pcnp, Tcaf1, Nckap1, Papola, Nlrc4, Grpel2, Plaa, Lactb2, Ash1l, Bpnt2, Pof1b, Cnot1, Twf1, Nudcd2, Zfp704, Wapl, Abcd3, Naa30, Tmed5, Cep55, Cse1l, Fem1b, Ndufaf4,
Myo1b, G3bp1, Srsf10, Rnmt, Nbeal1, Ddah1, Pfkfb2, Pgk1, H3c13, Cast, Cdcp1, Tlr3, ZNF292, Naa15, Eif3e, Ndc1, Sh3bgrl2, C1galt1, Cert1, Rad21, Fnbp1l, Tnpo1, Pde3a, Pnn, Mga, Mgam,
Ptprd, Myef2, Me1, Gjb2, Huwe1, Ddi2, Nufip2, Lgr5, Cpne3, Uhrf2, Ugp2, Sms, Hspe1, Gmps, Suz12, Srsf1, Bclaf1, Psmd1, Tm9sf2, Gda, Adss2, Zcchc2, Tasor, Mex3a, Ercc6l2,
Nasp, Hprt1, Frk, Gmcl1, Vsig1, Cramp1, YAE1, Sec63, Atp13a3, Agpat5, Hspa4, Kif2a, Hspa4l, Psme3, Ppp6r3, Ncbp1, Trmt10c, Abcb7, Tmed7, Slc7a11, Zfp207, Pggt1b, Top2b, Gtf3c3, Taf1d,
Dmbt1, Erap1, Mtpn, Bmpr1a, Hnrnpd, Arcn1, Arhgef38, Slc19a2, Knop1, Carnmt1, Rev3l, Canx, Trip11, Setd2, Ola1, Senp6, Top1, Rc3h1, Atad2b, Adam10, Fmr1, Etf1, ZNF7, Slc35a1, Cmas,
Hnrnpa3, Swt1, Vps13b, Tcea1, Capn7, Atic, Ipo5, Cd38, Esf1, Stard4, S100a9, Dcaf1, Rasa2, Srrm1, Cep43, Mtrex, Fam76b, Eif3a, Cebpz, Smarcc1, Plek2, Ago2, Tm9sf3, Vps13c, Upf3b,
Scaf11, Ahctf1, Zfp800, Ppig, Prpf40a, Hnrnpk, Kpna3, Slc39a8, Zfp638, Tmem181a, Fcho2, Ccdc47, Pkn2, Fam199x, Purb, Ptprt, Tmem170b, Cpd, Tcp1, Taok1, Lpp, Cog5, Srsf3, Pura, Ccar1,
Mapk1ip1l, Set, Azin1, Rbm25, Crk, Mbtd1, Yap1, Alg9, Ckap5, Braf, Pi4k2b, Senp1, Tmod3, Rdh11, Tmem131, Cbx1, Mpp3, Uba6, Ctnnb1, Psme4, Hnrnpm, Pik3c2a, Cog3, Cspp1, Ssx2ip,
Ino80d, Cdc37l1, Shprh, Dhrs9, KIAA1217, Lcorl, Myl7, Anp32b, Mgat4c, Mtus1, Bicd1, Gatad2b, Ddx10, Selenot, Styk1, Ctnnd1, Tifa, Septin7, Tdg, Akap11, Opa1, Pus7, Cdc14b, Nus1, Gcc2,
Snrpe, Gan, Nolc1, Smc4, Lpgat1, Cdh17, Matr3, B3galt5, Tmcc3, Lims1, Mapk8, Marchf7, Ankrd28, Casp2, Akap9, Noct, S100a8, Usp1, Cep350, Clcn3, Appbp2, Nucleolin, Prdx1, Ncoa7, Nbn,
Nfat5, Atxn3, Sdad1, Ddx46, Zzz3, Ttc21b, Snrnp48, Tfb2m, Tmpo, Megf9, Mbtps2, B4galt6, Klf5, Zfp260, Sox4, Crls1, Yod1, Ralgapa1, Hnrnpa1, Prpf39, Atp8b1, Tfdp2, Sppl2a, Psma6, Myo6,
Gclc, Dkc1, Nipal2, Eny2, Ca13, Kpnb1, Sf3b3, Atp10b, Pdia3, Riox2, Gnl3, Zfp106, Enc1, Bltp1, Plcb4, Atp7b, Zfp664, Ubqln1, Smad4, Lcor, Nup205, Ywhae, Apc, Mapk1, Eif2s1,
Rlim, Ago3, Slc5a3, Tmtc3, Nol8, Ermp1, Ssb, Mecom, Frrs1, Rbm26, Ap1g1, Arhgap32, Pnisr, Hnrnpu, Larp4b, Ibtk, Dock5, Phf20l1, Npm1, Plet1, Cers6, Dsc2, Tmem161b, Mrtfb, Rbis,
Sema5a, Armc10, Gmfb, Ttc9c, Tcerg1, Atr, Vkorc1l1, Phc3, Rock2, Setx, Srrm2, Xpo1, Arfgef3, Ssr3, Desi2, Ywhah, Zdhhc21, Cbx5, Tia1, Ireb2, Eif4ebp2, Nap1l1, Rdh10, Anxa1, Ptpn4,
Morc3, Sacm1l, Sema7a, Yes1, Ddx1, Kbtbd8, Tfdp1, Tax1bp1, Zdhhc3, Hmgb3, Hdc, Golm1, Lin7c, Wdr75, Baz1a, Steap4, Pcm1, Orc1, Nr2c2, Atp2a2, Ipo11, Yme1l1, Vps37a, Ythdf3, Cdv3,
Alg6, Dennd4c, Cct3, Gspt1, Mcm4, Rc3h2, Hspd1, Luc7l, Hspa9, Atp11b, Rfx7, Srek1, Sptbn1, Mid2, Zfc3h1, Ehf, Dars1, Neto2, Hmgb1, Bpgm, Fbxl5, Cep83, Ankrd17, Ca12, Fam135a,
Nipa2, Ccna2, Nktr, Lrig1, Eif1ax, Kif20b, Relch, BOD1L1, Atad5, Rpe, Nopchap1, Far2, Rfc1, Prdx3, Mtx2, Srsf6, Dapk2, Senp2, Esrp1, Seh1l, Smc1a, Mims1, Atp11c, Sfpq, Pnpt1,
Itgb8, Zfp148, Rictor, Rnf38, Kif15, Itga6, Deptor, Mix23, Hook1, Gtpbp4, Ppp4r3b, Supt16, Slc12a2, Eprs1, Robo2, Mal2, Dis3, Cyb5b, Rps6kb1, Mib1, Pla2g4a, Ptma, Far1, Gnai3, Naf1,
Oga, Srpk1, Chd1, Abhd13, Tpr, Arfgef1, Map3k2, Ppid, Ide, Api5, Nop58, Dync1i2, Cpsf6, Csnk1a1, Mmgt1, Birc6, Utp20, Csnk1g1, Smarca5, Pikfyve, Tsr1, S100a11, Eif4g2, Esco1, Rfx3,
Larp4, Metap1, Khdc4, Skp1, Mkln1, Ranbp1, Nipal1, Klf7, Cdca7, Bptf, Ptcd3, Lyar, Lcn2, Zdhhc20, Smim10l1, Ralgapa2, Prpf4b, Baz1b, Terf1, Xiap, Togaram1, Sbno1, Hectd1, Tmsb10, Myo18b,
Cul3, Slk, Nars1, Mpzl2, Mob1b, Trpm7, Ipo7, Pdss1, Gpx2, Myb, Cggbp1, Ivns1abp, Dpp8, Rbbp7, Dicer1, Prkaa2, Xpo4, Tomm5, Ptar1, Cycs, Slmap, Elovl6, Pgap1, Gxylt1, Lmbrd2,
Arhgef26, Sh3d19, Slc35g1, Kmt2a, Ca9, Resf1, Yy1, Cd164, Pbrm1, Dhx15, Btaf1, Ccnt2, Foxa1, Fam8a1, Galnt4, Anp32e, Uhmk1, Azin2, Kpna4, Usp34, Ppip5k2, Uggt1, Tspan8, Aasdhppt, Exoc5,
Tug1, Cpsf2, Hdac1, Cnot7, Slc38a1, Smc5, Zdhhc2, Ncor1, Tnks, Chka, Btf3, Pparg, Chordc1, Cbx3, Mex3c, Naa50, B3galnt2, Echdc1, Spast, Selenoi, R3hdm1, Ppp3cb, Pafah1b2, Actn1, Arap2,
Syncrip, Vcpip1, Strn, Mki67, Tasor2, Lpo, Galnt1, Caprin1, Zfp507, Hnrnpdl, Trim33, Med14, Med13, Cilk1, Zkscan1, Prkar2a, Picalm, Usp14, Pkp2, Fktn, Wdr36, Rars1, Zfp462, Ipo8, Apaf1,
Acaca, Ilf2, Hsd17b12, Rimbp2, Jag1, Pls1, Ythdc2, Pnrc2, Celf1, Nfib, Mphosph9, Pno1, Timcc, Ecpas, Cul4b, Rwdd1, Prkca, Pard3, Cul2, Nipbl, Sqle, Heatr1, Epha4, Pabpc1, Nucks1,
Map4k5, Ubn2, Rab14, Actr2, Appl1, Anxa4, Bzw2, Pde5a, Smg1, Gsr, Prkdc, Metap2, Psmd14, Zyg11b, Ctdspl2, Ddx21, Pus10, Zc3h15, Uchl5, Tra2a, Uchl3, Gabpb2, Tardbp, Tpd52, Tlcd3a,
Psma3, Serpinb5, Smc2, Smarcad1, Tomm70a, Ppp4r3a, Otud4, Arih1, Pdzd8, Ptk2, Fam117b, Itga2, Arhgap5, Sidt1, Tbc1d8b, Fsd1l, Kitl, Nedd4, Cnot6, Lrpprc, Usp47, Ctps1, Pkp4, Mtif2, Zbtb33,
Tnks2, Fermt1, Eif2ak2, Tmem33, Npat, Gad2, Cpne8, Rnpc3, L1cam, Hoxb9, Tent5a, Ppp4r2, Cip2a, Rbm27, Sltm, Yipf6, Casp8ap2, Dek, Sanbr, Fmn1, Katnbl1, Sos2, Cyp51, Hmmr, Knl1,
Khdrbs1, Dnah8, Tfrc, Taf15, Arglu1, Pals2, Amot, Ccdc43, Wdr77, Lnpep, Socs4, Lratd2, G3bp2, Dhx9, Smc3, Cldn2, Abce1, Krr1, Ube3a, Tmed2, Ptbp3, Btbd7, Ube2n, Rsrc2, Setd5,
Pa2g4, Aebp2, Ctnnal1, Usp9x, Agps, Idh1, Arfip1, Cct8, Mia2, Psmc6, Fam91a1, Ap3m1, Ldb3, Ints2, Atl2, Dnaja2, Cep295, Bdp1, Hmgn2, Rad23b, Tead1, Pik3c2g, Galnt3, Cask, Dnajc2,
Med1, Muc3a, Nsd1, Cwh43, Zdhhc15, Skic3, Pank3, Pds5a, Vps4b, Dsg2, Tbccd1, Dcbld1, Usp7, Calm1, Dlg1, Ybx3, Homer1, Pik3r3, Taf1, Ranbp2, Slc35a3, Nudcd1, Tlr4, Pum2, Fbxo45,
Mrs2, Ddx6, Dhx36, Dipk2a, Hdgf, Sypl1, Dbf4, Atrx, B3gnt5, Dcun1d5, Scyl2, Zfx, Hoxa11, Dennd2d, Dspp, Gar1, Phf6, Kif5b, Rif1, Brwd3, Cenpf, Piga, Iws1, Pde11a, Plch1,
Gucy2c, Cct6a, Ppia, Hdac2, Xpot, Glo1, Gpat3, Asxl2, Brix1, Ppp1cb, Cmpk1, Eif5, Eml4, Mdn1, Serbp1, Polq, Chic1, Sptssb, Ero1a, Bzw1, Hnrnpa2b1, Tlcd4, Cd2ap, Nox1, Cacybp,
Tnrc6a, Rock1, Lrrc8b, Hmgn5, Pign, Raph1, Med21, Vps13a, Bmal2, Btbd3, Ncoa6, Chm, Dmxl1, Sh2d4a, Thoc2, Cstf3, Ldah, Nectin3, Ubxn2a, Ap4e1, Abhd17b, Arid4b, Tac1, B4galnt2, Ube2h,
Rsl1d1, Lrp8, Cdc73, Cftr, Zranb2, Acod1, Pcgf6, Pum3, Gcnt4, Mlec, Dcp2, Ttc19, Arl1, Rnf128, Mterf3, Xrn2, Chd9, Creb1, Prrc2c, Gmds, Tpm1, Ccnt1, Daam1, Fubp1, Cwc22,
Zfp91, Mak16, Cenpe, Fam13a, Casd1, Nsun2, Mysm1, Cdc42bpa, Tgif1, Paqr8, Foxj3, Rps27l, Clock, Ints13, Nemf, Dnm1l, Mphosph10, Sos1, Eif5b, Cstf2, Dnajc10, Ube2v2, Ttc39b, Arid2, Muc4,
Kdm5a, Rmp64, Man1a2, Ssr1, Zbtb41, Gpd2, Hells, Ttc14, Kcnh7, Eea1, Prkci, Anapc1, Rbbp8, Luc7l3, Rps6ka3, Slc4a7, Txnrd1, Lrrc58, Gtf2a2, Orc4, Atm, Usp24, Styx, Idi1, Ggnbp2,
Usp45, Alg10, Cdc27, Haus6, Wdr43, Atl3, Ppm1l, Ahcyl1, Tmem183a

Down-regulated or lower (1151):
Aamp, Abat, Abca1, Abca2, Abca7, Abca9, Abcb1b, Abcd1, Abcd2, Abcg5, Abhd12, Abhd16a, Abi3, Abtb1, Acap1, Acap3, Ace, Acer1, Ackr3, Acp2, Acp5, Adam15, Adam19, Adam33, Adam8,
Adamts10, Adamtsl4, Adap2, Adcy7, Adgrd1, Adgre1, Adgre5, Adgrg5, ADH1C, Adprh, Adrb2, Adss1, Ahnak2, Aif1, Akap8l, Aldh2, Aldh3b1, Alox5, Alox5ap, Amz1, Anapc2, Ankrd9, Ano1, Anpep, Antxr2,
Anxa13, Anxa5, Anxa6, Aoah, Ap1b1, Ap1m1, Apobr, Apoe, Appl2, Aqp8, Arap1, Arf6, Arhgap15, Arhgap22, Arhgap25, Arhgap30, Arhgap4, Arhgap45, Arhgap9, Arhgdib, Arhgef1, Arhgef10, Arhgef19, Arhgef3, Arhgef6,
Arl4c, Arl4d, Arl5c, Arl8a, Arrb1, Arrb2, Arsa, Asap1, Asb10, Asb2, Asgr2, Atoh1, Atp10a, Atp12a, Atp13a2, Atp1a3, Atp2c2, Atp6ap1, Atp6v0b, Atp6v0c, Atp6v0d1, Atp8b2, Atp8b4, Aurkaip1, Axl,
B2m, B3gat3, B3gnt8, B4galt5, Bag6, Bank1, Basp1, Batf, Batf3, Bcas1, Bcas3, Bckdha, Best2, Bhlhe40, Bhlhe41, Bin1, Bin2, Blvrb, Bmal1, Bmp2, Bmp6, Bst1, Bst2, Btk, Btla,
C1qa, C1qb, C1qc, C1qtnf1, C1qtnf2, C1qtnf3, C3ar1, C5ar1, Ca2, Ca4, Cacna1e, Cacna1i, Cadm1, Camk1, Camta2, Cant1, Capn13, Capn9, Card19, Card9, Cass4, Cbfa2t3, Ccdc102a, Ccdc88b, Ccdc9,
Ccl17, Ccl2, Ccl22, Ccl24, Ccn2, Ccnd3, Ccr1, Ccr2, Ccrl2, Ccs, Cd14, Cd180, Cd2, Cd200r1, Cd226, Cd300a, Cd300lb, Cd33, Cd34, Cd37, Cd4, Cd40, Cd48, Cd52, Cd53,
Cd6, Cd68, Cd72, Cd74, Cd80, Cd81, Cd82, Cd83, Cd84, Cd86, Cd9, Cd93, Cdc42ep3, Cdc42ep5, Cdc42se2, Cdhr2, Cdhr5, Cdkn1a, Cebpd, Cela1, Celf2, Cfap20dc, Cfap53, Cfp, Chkb,
Chmp1a, Chp2, Chst12, Chst7, Cic, Ciita, Cimap1b, Cirbp, CKMT1B, Clca1, Clcn7, Cldn3, Clec12a, Clec3b, Clec7a, Clic5, Cln8, Clps, Cmklr1, Cmtm3, Cmtm7, Cndp2, Cnppd1, Col14a1, Col16a1,
Copz2, Coq8a, Coro1a, Coro1b, Coro2b, Coro7, Cotl1, Cox4i1, Cox7a1, Cpm, Cpq, Cracr2a, Creb5, Creg1, Crip1, Crip2, Crlf2, Cryl1, Csad, Csf1r, Csf2, Csf2rb, Csk, Csrnp1, Ctns,
Ctsa, Ctsb, Ctsc, Ctsd, Ctsf, Ctsh, Ctsl, Ctss, Ctsz, Cuedc1, Cul9, Cx3cr1, Cxcl16, Cxcr3, Cxcr4, Cyb5r3, Cybb, Cyfip2, Cyp27a1, CYP2F1, Cyp2s1, Cyp4v3, Cysltr1, Cyth1, Cytip, Cyth4,
Cytl1, Dab2, Dcstamp, Ddah2, Ddit3, Dennd1a, Dennd4a, Dennd4b, Dennd5a, Dhrs1, Dhrs11, Dhx58, Dio1, Dll1, Dnase1l1, Dnase1l3, Dnm2, Dock10, Dock2, Dock8, Dok2, Dok3, Gpt, Dpep1, Dpep2,
Dpm3, Dpp7, Dse, Dusp1, Dusp14, Dusp2, Dusp5, Dvl1, E4f1, Ebi3, Ech1, Ecm1, Edf1, Edn2, Eef2, Efhd2, Efna1, Efnb1, Ehd1, Ehd4, Ehmt2, Elmo1, Elmo2, Elmo3, Emilin2,
Emp3, Eno3, Entpd1, Entpd2, Epb41l1, Ephx1, Epor, Eps8l2, Ergic3, Erln, Espn, Esyt1, Etv3, Evc, Evi2a, Evi2b, Evl, F13a1, Fam117a, Fam193b, Fam20c, Fam234b, Fam3d, Fam98c, Fau,
Fbln1, Fbln2, Fbxo32, Fbxw10, Fcer1g, Fcgbp, FCGR1A, Fcgrt, Fcho1, Fcrl2, Fer1l6, Fermt3, Fes, Fgd2, Fgfr1, Fgfr3, Fgr, Fhl1, Fkbp8, Fkbp9, Flcn, Fli1, Flt3, Fmnl1, Fmnl3,
Fmo1, Fmo2, Fnbp1, Fndc9, Folr2, Fos, Foxo3, Foxred2, Fth1, FTL, Furin, Fxyd1, Fxyd2, Fxyd4, Fxyd5, Fyb1, Fyn, Gaa, Gabarap, Gabarapl1, Gadd45a, Gadd45b, Gadd45g, Ganc, Gas2l1,
Gas6, Gas7, Gatm, Gba1, Gbgt1, Gde1, Ggh, Ggta1, Glmp, Gltp, Gm2a, Gmfg, Gmip, Gmpr, Gna12, Gna15, Gnai2, Gnb2, Gng2, Gngt2, Gnl1, Gns, Gpnmb, Gpr132, Gpr146,
Gpr155, Gpr162, Gpr183, Gpr31, Gpr34, Gpr65, Gpsm3, Gpt2, Gpx4, Gramd1b, Grb2, Grik5, Grina, Grk2, Grn, Gsn, Gstt1, Gtpbp2, Guca2a, H1f2, H2ac25, H2az2, H3-3B, H3c1, Haao,
Hacd4, Hagh, Hao2, Havcr2, Hcfc1r1, Hcls1, Hdac6, Hdac9, Hepacam2, Herpud1, Hexa, Hexb, Hfe, Hgfac, Hid1, Hip1, Hk3, HLA-DMA, HLA-DMB, HLA-DOA, HLA-DOB, HLA-DQA1, Hlx, Hmox1, Hoxb13,
Hpd, Hpgd, Hpn, Hps1, Hsd17b2, Hsd17b8, Hspb8, Htra3, Hvcn1, Id1, Id2, Ier2, Ier5, IFI27L2, Ifi30, Ifnar2, Igfbp3, Igfbp6, Igsf6, Igsf9, Ikzf1, Il10, Il10ra, Il11ra1, Il12b,
Il16, Il17rc, Il1a, Il1b, Il1r2, Il21r, Il2rg, Il4ra, Il6ra, Il9r, Ildr2, Ilk, Inmt, Inpp5d, Ip6k1, Irf3, Irf4, Irf5, Irf7, Irs2, Itga4, Itga9, Itgae, Itgam, Itgax,
Itgb2, Itgb5, Itih2, Itih5, Itk, Itm2b, Itm2c, Itpkb, Jaml, Jdp2, Jun, Junb, Jund, Kank2, Kcna3, Kcnab2, Kcnf1, Kcnj10, Kcnk13, Kctd12, Rbp2, Khk, KIAA0930, Kif1c, Mpp1,
Kif21b, Kifc3, Klc1, Klc4, Klf2, Klf4, Klhl6, Klrg1, Klrk1, Kmo, Krt8, Kxd1, Kynu, Lamc1, Lamp1, Lamtor2, Laptm5, Lcp2, Ldb1, Leng9, Lepr, Lfng, Lgals1, Lgals4, Lgmn,
Lhfpl2, Lhpp, Lipa, Litaf, Lmna, Lmo2, LOC728743, Lpxn, Lrch4, Lrp1, Lrpap1, Lrrc25, Lsp1, Ltbp4, Ltc4s, Ly86, Ly9, Lyl1, Lypla2, Lyve1, M1ap, Maf, Mafb, Mafk, Maged2,
Maml2, Man1c1, Man2b1, Man2b2, Map1lc3a, Map3k8, Map4k2, Map7d1, Mapkapk2, Marveld1, Mcl1, Mcoln1, Mcrip1, Mdfic, Mef2c, Mefv, Megf8, Meis3, Mfap5, Mfsd11, Mfsd12, Mgst3, Mib2, Mical1, Midn,
Miip, Misp, Mknk1, Mmp12, Mme, MMP23B, Mnmip1, Mgat1, Mpnd, Mrc1, Mroh1, Ms4a14, Ms4a4a, Ms4a7, Msn, Msr1, Msrb1, Psap, Mtcl2, Mtnr1b, Mxd1, Myh7b, Myl6, Myo15b, Myo1f, Myo1g,
Myo5a, Myoc, Naaa, Naaladl1, Nab2, Naga, Naglu, Naprt, Ncf1, Ncf2, Ncf4, Nckap1l, Ndrg2, Ndufa1, Ndufa13, Ndufa7, Necap2, Nenf, Neurl1a, Nfam1, Nfic, Nfkbid, Nfkbie, Nherf1, Niban1,
Ninj1, Nlrp3, Nop53, Notch2, Npc2, Npl, Nr1d1, Nr1h2, Nr4a1, Nrg2, Nrp1, Nrros, Nsmf, Ntng2, Ntpcr, Nuak2, Nucb1, Nudt22, Nxpe2, Oat, Ogfr, Ogfrl1, Olfm1, Olfml1, Ophn1,
Id3, Ormdl3, Os9, Osbpl5, Osm, Otub1, Otulinl, P2rx4, P2rx7, P2ry12, P2ry13, P2ry6, P4ha1, Pacsin2, Palm, Papss1, Parp10, Parvb, Parvg, pc, Pccb, Pcdhac2, Pck1, Pcolce2, Pde4b,
Pdgfb, Pdk2, Pdlim1, Pdlim2, Pdlim4, Pdxk, Pdzd7, Pdzk1ip1, Pea15a, Penk, Per1, Pf4, Pfdn5, Pfkfb3, Pfkfb4, Phf1, Phgr1, Phldb1, Pi16, Pianp, Pid1, Pigz, Pik3ap1, Pik3cd, Pik3r6,
Pilra, Pim1, Pim3, Pink1, Pip4k2a, Pip5k1c, Pkn1, Pla2g15, Pla2g7, Plac9, Plau, Plbd1, Plbd2, Plcd1, Pld3, Pld4, Plek, Plekhg5, Plekhg6, Plekhm2, Plekhm3, Plekho1, Plekho2, Plin2, Pllp,
Plod1, Pltp, Plxna4, Plxnc1, Plxnd1, Pnpla7, Pnpo, Pold4, Ppfia3, Ppfia4, Ppm1j, Ppm1m, Ppp1r12c, Ppp1r18, Ppp1r37, Ppp1r9b, Ppt1, Prcp, Prdm1, Prdx5, Prex1, Prkar2b, Prkcb, Prkcd, Prkcz,
Pkd1, Prkd2, Prr15l, Prss23, Prune2, Psmb8, Psmb9, Pstpip1, Ptafr, Pgf, Ptms, Ptpn1, Ptpn22, Ptpn5, Ptpn6, Ptpn7, Ptprc, Ptpre, Ptpru, Pttg1ip, Pxdc1, Pmp22, Tns1, Pyroxd2, Qki,
Qsox1, Rab11fip5, Rab20, Rab31, Rab3il1, Rab6b, Rab7b, Rabac1, Rabep2, Rac2, Ralgds, Ramp1, Rapgef1, Rapgefl1, Rasa4, Rasal3, Rasd2, Rasgef1b, Rasgrp1, Rasgrp4, Rassf2, Rassf5, Rassf7, Rbck1, Rbpj,
Rcn3, Rcsd1, Reep5, Reg4, Renbp, Retreg2, Rexo2, Rftn1, Rgl1, Rgl2, Rgs1, Rgs10, Rgs14, Rgs18, Rgs19, Rhoc, Rhoh, Ric8a, Rilpl2, Rin3, Rinl, Rnase4, Rnase6, Rnasek, Zfp36,
Rnf149, Rnf167, Rnf19b, Rpl18, Rpl18a, Rpl19, Rpl36, Rpl8, Rps27a, Rps9, Rtn1, Rtn4r, Rubcnl, Runx3, Ryr1, S100a13, S100a4, Samhd1, Saraf, Sash3, Sbno2, Cd36, Scarf1, Scimp, Scin,
Scn1b, Scnn1a, Scpep1, Sdc3, Sec14l1, Selenom, Selenop, Selenow, Selplg, Sema4a, Sema6b, Sla, Serf2, Serinc3, Spic, Serpinf1, Sertad1, Sfxn3, Sgpl1, Sh2b3, Sh2d2a, Sh3bp1, Sh3bp5, Sh3tc1, Shisa5,
Sidt2, Siglec1, Sik1, Sipa1, Sirpa, Sirt2, Slamf6, Slamf7, Slamf8, Slamf9, Slc11a1, Slc13a2, Slc13a3, Slc15a1, Slc15a3, Slc18a1, Slc1a5, Slc20a1, Slc25a11, Slc25a12, Slc25a20, Slc25a23, Slc25a34, Slc26a3, Slc27a1,
Slc29a1, Slc29a3, Slc2a8, Slc30a10, Slc34a2, Slc35e4, Slc37a2, Slc38a12, Slc3a2, Slc41a3, Slc43a2, Slc48a1, Slc4a2, Slc5a6, Slc6a4, Slc6a8, Slc7a8, Lat2, Slc8b1, Slc9a3, Slc9a9, Slco2b1, Smim5, Smpd1, Snta1, Snx8,
Socs3, Sorbs3, Sp100, Spaca9, Sphk2, Spi1, Spink1, Spink4, Spta1, Sqstm1, Srgn, Srms, St3gal1, St3gal4, St3gal5, St6gal1, St8sia4, Stab1, Stac2, Stap2, Stard10, Stard8, Stard9, Stim1, Stk10,
Stmn2, Stx2, Stx4a, Sult1a1, Sun2, Susd1, Susd3, Sycn, Syk, Syn2, Syne3, Synpo, Sytl1, Tacc1, Tagap, Tagln2, Tamalin, Tap1, Tap2, Tapbp, Tbc1d17, Tbc1d22a, Tbc1d8, Tbc1d9, Tbc1d9b,
Tbxas1, Tcea3, Tcirg1, Tcn2, Tcp11l2, Tex264, Tfec, Tff3, Tgfb1, Tgfbi, Tgfbr2, Tgm1, Tgm3, Thbs3, Themis2, Thoc5, Thra, Ticam2, Tifab, Tle5, Tln1, Tlr2, Tlr5, Tlr7, Tlr8,
Tlr9, Tm4sf19, Tm6sf1, Tmed3, Tmem106a, Tmem259, Tmem37, Tmem50a, Tmem86a, Tmem9, Tnfaip2, Tnfaip8l2, Tnfsf12, Tnfsf9, Tnip1, Tnni1, Tnxb, Tom1l2, Lcp1, Tpcn1, Tpp1, Tppp, Tppp3, Tpsg1, Tpst2,
Traf1, Trafd1, Trappc6a, Trem2, Trerf1, Trex1, Trh, Trim3, Trim47, Trim62, Trp53i13, Trpm6, Trpv2, Trpv4, Tsc22d4, Tspan32, Tspan33, Tspo, Tst, Ttc39c, Ttc7b, Ttr, Tubb2a, Tubb6, Txnip,
Tyk2, Tyrobp, Uap1l1, Uba7, Ubtd1, Ubxn6, Ucp2, Unc119, Unc5b, Unc93b1, Upb1, Urod, Use1, Vamp8, Vav1, Vim, Vit, Vkorc1, Vps18, Vps37b, Vsig4, Vsir, Was, Wbp2, Wdfy2,
Wdfy4, Wdr81, Wdr91, Wdtc1, Wfdc2, Wnt11, Wnt8b, Wwp2, Ybx2, Ypel3, Zap70, Zbtb22, Zbtb4, Zbtb7b, Zdhhc14, Zdhhc8, Zeb2, Zfp276, Zfp385a, Zfp775, Zg16, Zmynd15, Zswim8
